Signature: IFN ALPHA
Species: Homo sapiens
Database: PTMsigDB
Category: sites that change under a treatment, curated by PhosphoSitePlus

Proteins with sites that go up (7):
- STAT4 (signal transducer and activator of transcription 4): Y693 up; PMID 17088085, 17306571
- STAT1 (signal transducer and activator of transcription 1): S727 up; Y701 up; PMID 11839738, 7543024, 12429724, 23045272, 9724754, 10748192 and 8 more
- JAK1 (Janus kinase 1): Y1034 up; Y1035 up; PMID 15659558, 17088085
- IFNAR1 (interferon alpha and beta receptor subunit 1): S535 up; PMID 16551269, 15337770, 19948722, 23129613
- TYK2 (tyrosine kinase 2): Y1054 up; Y1055 up; PMID 15659558, 8702790
- STAT2 (signal transducer and activator of transcription 2): Y690 up; PMID 8197134, 17442890, 12105218, 23139419, 17088085
- STAT3 (signal transducer and activator of transcription 3): Y705 up; PMID 9305919, 17785551, 17202361, 12105218, 10542198, 24793791 and 1 more
